Organism: Homo sapiens
Source: Enrichr library LINCS L1000 Chem Pert
Set type: genes differentially expressed after treatment with a drug or compound
Resource: https://clue.io/

Up-regulated or higher (128):
- SLC25A13 (solute carrier family 25 member 13)
- CDH3 (cadherin 3)
- AKR1C2 (aldo-keto reductase family 1 member C2)
- CEP76 (centrosomal protein 76)
- C5 (complement C5)
- ALG12 (ALG12 alpha-1,6-mannosyltransferase)
- ERLIN1 (ER lipid raft associated 1)
- DNMT3L (DNA methyltransferase 3 like)
- HDAC6 (histone deacetylase 6)
- EPB41L1 (erythrocyte membrane protein band 4.1 like 1)
- DNASE2 (deoxyribonuclease 2, lysosomal)
- GDI2 (GDP dissociation inhibitor 2)
- ARID5A (AT-rich interaction domain 5A)
- HSD17B11 (hydroxysteroid 17-beta dehydrogenase 11)
- SLC38A6 (solute carrier family 38 member 6)
- SLC5A6 (solute carrier family 5 member 6)
- MAPKAPK5-AS1 (MAPKAPK5 antisense RNA 1)
- SLC30A10 (solute carrier family 30 member 10)
- NOTCH1 (notch receptor 1)
- CYP2W1 (cytochrome P450 family 2 subfamily W member 1)
- EMC7 (ER membrane protein complex subunit 7)
- CFLAR (CASP8 and FADD like apoptosis regulator)
- APEH (acylaminoacyl-peptide hydrolase)
- DHX9 (DExH-box helicase 9)
- VWA7 (von Willebrand factor A domain containing 7)
- ASMT (acetylserotonin O-methyltransferase)
- TRMO (tRNA methyltransferase O)
- ATP6V0E1 (ATPase H+ transporting V0 subunit e1)
- CFAP410 (cilia and flagella associated protein 410)
- SSBP2 (single stranded DNA binding protein 2)
- FBXL12 (F-box and leucine rich repeat protein 12)
- MVB12B (multivesicular body subunit 12B)
- CFH (complement factor H)
- OSER1 (oxidative stress responsive serine rich 1)
- MAPKBP1 (mitogen-activated protein kinase binding protein 1)
- SNCA (synuclein alpha)
- C1orf56 (chromosome 1 open reading frame 56)
- PHKB (phosphorylase kinase regulatory subunit beta)
- GRID2 (glutamate ionotropic receptor delta type subunit 2)
- CROCC (ciliary rootlet coiled-coil, rootletin)
- ADCYAP1 (adenylate cyclase activating polypeptide 1)
- PLSCR2 (phospholipid scramblase 2)
- STXBP2 (syntaxin binding protein 2)
- SOX11 (SRY-box transcription factor 11)
- ALDOB (aldolase, fructose-bisphosphate B)
- DRD2 (dopamine receptor D2)
- CD40 (CD40 molecule)
- EPAS1 (endothelial PAS domain protein 1)
- STX1A (syntaxin 1A)
- HEMK1 (HemK methyltransferase 1, mitochondrial release factors N(5)-glutamine)
- ENSA (endosulfine alpha)
- CBLL1 (Cbl proto-oncogene like 1)
- PPARG (peroxisome proliferator activated receptor gamma)
- NPC1 (NPC intracellular cholesterol transporter 1)
- CA4 (carbonic anhydrase 4)
- HBB (hemoglobin subunit beta)
- FAM20B (FAM20B glycosaminoglycan xylosylkinase)
- DYNC2LI1 (dynein cytoplasmic 2 light intermediate chain 1)
- PRKAG2 (protein kinase AMP-activated non-catalytic subunit gamma 2)
- EPOR (erythropoietin receptor)
- RRN3 (RNA polymerase I transcription factor RRN3)
- RREB1 (ras responsive element binding protein 1)
- CZIB (CXXC motif containing zinc binding protein)
- CHRNA9 (cholinergic receptor nicotinic alpha 9 subunit)
- CDHR1 (cadherin related family member 1)
- TRIM13 (tripartite motif containing 13)
- APOOL (apolipoprotein O like)
- ADAM10 (ADAM metallopeptidase domain 10)
- TCERG1 (transcription elongation regulator 1)
- DCAF10 (DDB1 and CUL4 associated factor 10)
- CRTAP (cartilage associated protein)
- FOXF1 (forkhead box F1)
- RPA1 (replication protein A1)
- ATG5 (autophagy related 5)
- C2CD5 (C2 calcium dependent domain containing 5)
- JUN (Jun proto-oncogene, AP-1 transcription factor subunit)
- AP2S1 (adaptor related protein complex 2 subunit sigma 1)
- EPN2 (epsin 2)
- NOLC1 (nucleolar and coiled-body phosphoprotein 1)
- CPSF7 (cleavage and polyadenylation specific factor 7)
- CASP10 (caspase 10)
- PKLR (pyruvate kinase L/R)
- UBE2C (ubiquitin conjugating enzyme E2 C)
- WSB2 (WD repeat and SOCS box containing 2)
- CCDC59 (coiled-coil domain containing 59)
- AK2 (adenylate kinase 2)
- RNASEH2A (ribonuclease H2 subunit A)
- REEP4 (receptor accessory protein 4)
- ASRGL1 (asparaginase and isoaspartyl peptidase 1)
- THAP11 (THAP domain containing 11)
- H3C11 (H3 clustered histone 11)
- LMO4 (LIM domain only 4)
- CCL25 (C-C motif chemokine ligand 25)
- FRS3 (fibroblast growth factor receptor substrate 3)
- CNTN1 (contactin 1)
- FAM13B (family with sequence similarity 13 member B)
- EDA (ectodysplasin A)
- PPP1R14B (protein phosphatase 1 regulatory inhibitor subunit 14B)
- UBQLN2 (ubiquilin 2)
- NPEPL1 (aminopeptidase like 1)
- EFNB1 (ephrin B1)
- GYG1 (glycogenin 1)
- PCDH7 (protocadherin 7)
- COQ8A (coenzyme Q8A)
- C11orf71 (chromosome 11 open reading frame 71)
- RPA2 (replication protein A2)
- MAIP1 (matrix AAA peptidase interacting protein 1)
- PLSCR4 (phospholipid scramblase 4)
- XK (X-linked Kx blood group antigen, Kell and VPS13A binding protein)
- ADCY2 (adenylate cyclase 2)
- PLXNB1 (plexin B1)
- COL8A2 (collagen type VIII alpha 2 chain)
- CREB1 (cAMP responsive element binding protein 1)
- PRCP (prolylcarboxypeptidase)
- ERMP1 (endoplasmic reticulum metallopeptidase 1)
- CGREF1 (cell growth regulator with EF-hand domain 1)
- POP5 (POP5 ribonuclease P/MRP subunit)
- ATP11B (ATPase phospholipid transporting 11B (putative))
- FSCN1 (fascin actin-bundling protein 1)
- CHST5 (carbohydrate sulfotransferase 5)
- CCDC144A (coiled-coil domain containing 144A)
- CORIN (corin, serine peptidase)
- VCAN (versican)
- MNAT1 (MNAT1 component of CDK activating kinase)
- GID8 (GID complex subunit 8 homolog)
- BTBD2 (BTB domain containing 2)
- ADH5 (alcohol dehydrogenase 5 (class III), chi polypeptide)
- WNT7A (Wnt family member 7A)

Down-regulated or lower (38):
- ITIH4 (inter-alpha-trypsin inhibitor heavy chain 4)
- CCND3 (cyclin D3)
- LMX1B (LIM homeobox transcription factor 1 beta)
- ASXL2 (ASXL transcriptional regulator 2)
- LPGAT1 (lysophosphatidylglycerol acyltransferase 1)
- NR0B2 (nuclear receptor subfamily 0 group B member 2)
- IVD (isovaleryl-CoA dehydrogenase)
- CDC40 (cell division cycle 40)
- CD8A (CD8 subunit alpha)
- CARHSP1 (calcium regulated heat stable protein 1)
- CACNA1I (calcium voltage-gated channel subunit alpha1 I)
- HUS1 (HUS1 checkpoint clamp component)
- ATG9A (autophagy related 9A)
- XBP1 (X-box binding protein 1)
- DNASE1L1 (deoxyribonuclease 1 like 1)
- OAS1 (2'-5'-oligoadenylate synthetase 1)
- FAM120A (family with sequence similarity 120 member A)
- NR0B1 (nuclear receptor subfamily 0 group B member 1)
- GTF2E2 (general transcription factor IIE subunit 2)
- PTPRF (protein tyrosine phosphatase receptor type F)
- MELK (maternal embryonic leucine zipper kinase)
- ADRA1A (adrenoceptor alpha 1A)
- DPY19L2P2 (DPY19L2 pseudogene 2)
- KNOP1 (lysine rich nucleolar protein 1)
- SEC23A (SEC23 homolog A, COPII component)
- IL16 (interleukin 16)
- ABCC3 (ATP binding cassette subfamily C member 3)
- CD86 (CD86 molecule)
- HTR5A (5-hydroxytryptamine receptor 5A)
- BBS4 (Bardet-Biedl syndrome 4)
- TRAPPC13 (trafficking protein particle complex subunit 13)
- EGFR (epidermal growth factor receptor)
- ADRB1 (adrenoceptor beta 1)
- HROB (homologous recombination factor with OB-fold)
- AHNAK (AHNAK nucleoprotein)
- CREB3L1 (cAMP responsive element binding protein 3 like 1)
- CALCRL (calcitonin receptor like receptor)
- DNPH1 (2'-deoxynucleoside 5'-phosphate N-hydrolase 1)

Gene set: CPC006 A549 6H-cyclosporine-10.0
